Set: Lipopolysaccharide E. Coli O55:B5-1.25 mg/kg in Saline-Rat-Liver-5d
Species: Rattus norvegicus
Database: Enrichr library DrugMatrix
Set type: genes differentially expressed in rat or human cells and tissues after a compound
Resource: https://ntp.niehs.nih.gov/drugmatrix/

Up-regulated or higher (324):
A2m, Aadac, Abhd2, Abi3bp, Acadvl, Acly, Acp5, Acta2, Actl6a, Adamts1, Adgre5, Adora3, Adss2, Afg3l2, Auh, Aif1, Akr1c14, Akr1d1, Alad, Alb, Aldh3a2, Ankrd13c, Anxa1, Apoa1, Apobec1,
Apoc1, Apoo, Arf4, As3mt, Atf3, Atp5mc3, Atp5mf, Atp5po, Atp6ap2, Avpr1a, Bzw1, C1qa, C1qc, C2, C9, Ca3, Calm2, Ccl5, Ccl6, Cd53, Cd74, Cdc50a, Cdh1, Cdk1, Cebpd,
Cept1, CES5, Chka, Chmp5, Chrac1, Churc1, Cib1, Clec4a3, Clpx, Cltc, Cmbl, Cmc1, Cnn3, Cnot8, Col4a1, Comt, Coq3, Cox14, Cstb, Ctla2a, Ctsl, Cxcl12, Cxcl9, Cyb5a, Cyp2c22,
Cyp2c6, Cyp2e1, Cyp51, Cyp7a1, Ddx27, Dennd5a, Dnaja2, Dnajc15, Dpyd, Dram2, Ece1, Eif2s1, Eif2s2, Eif3h, Eif4a1, Eif4e, Emc3, Enc1, Enpep, Ephx2, Erlin1, Fabp1, Fam237a, Fbxw5, Fgf9,
Flna, Fndc3a, Fxyd2, Gadd45a, Gck, Gk, Glod5, Glul, Gmfg, Gpnmb, Grpel1, Gsta2, Gsta3, Gusb, Haus4, Herpud1, HIAT1, HIST1H4B, Hmga2, Hnrnpk, Hnrnpm, Hopx, Hp, Hprt1, Hspa8,
Hspe1, Hypk, Ifngr1, Il1b, Ints13, Ipo7, Itih4, Itm2c, Itpa, Jchain, Kdelr2, Lamtor1, Lcn2, Lgals3, Lmbrd1, LOC120101643, LOC685548, Luc7l2, Lyz2, Macroh2a1, Marcks, Mbl1, Mdh2, Med21, Memo1,
Mgmt, Mrpl15, Mrpl16, Mrpl32, Mrps12, Mrps30, Msmo1, Mtx2, Ndufa5, Ndufb11, Ndufb8, Nedd8, Nfe2l2, Cbfb, Nipsnap1, Nlgn2, Nme2, Nqo1, Nr1h4, Nudt7, Ola1, Orm1, Ostf1, Pawr, Pdcd6ip,
Pdia5, Pdlim1, Pemt, Pfdn5, Pgcka1, Phb2, Pitrm1, Pla1a, Plaat3, Plac8, Plbd1, Plin3, Pnrc1, Pnrc2, Polr2g, Pon2, Popdc2, Ppa1, Ppp1cb, Ppp3r1, Prdx1, Prdx2, Prdx4, Prpf39, Psma5,
Psma6, Psmb10, Psmb3, Psmb4, Psmb9, Psme1, Ptcd3, Rack1, Rbbp7, Rbis, Rbm39, Rbm8a, Rbp1, Rdh11, Reln, RGD1561181, RGD1564906, RGD1565157, Rheb, Rhoc, Rnaset2, Rnf128, Rnf139, Rnls, Rpl10,
Rpl10a, Rpl12, Rpl23, Rpl29, Rpl32, Rpl35a, Rpl39, Rps10, Rps11, Rps15, Rps17, Rps19, Rps20, Rps3a, Rps6, Rps8, Rpsa, Rrm1, RT1-Da, RT1-DMb, S100a4, S100a9, Sar1b, Sc5d, Sdcbp,
Sec11a, Selenof, Selenoh, Selenop, Selenow, Serpina10, Serpina3c, Sert1, Skap2, Slc40a1, Slpi, Smad5, Snrpel1, Snx2, Snx5, Sod2, Son, Sparc, Sparcl1, Spcs3, Spp2, Srd5a1, Srsf11, St3gal6, Stmn1,
Stt3b, Sub1, Sult2a1, Tagln2, Tarbp2, Tbca, Tceal8, Tceal9, Tfrc, Tgoln2, Timm10, Timm8a1, Tm9sf2, Tmed7, Tmem14c, Tmem256, Tmem50a, Tmem97, Tmpo, Tnfrsf9, Top1, Trappc13, Trpm7, Tsc22d3, Tsku,
Tspan12, Ttn, Txn1, Txndc12, Txnip, Tyrobp, Uba2, Ubl3, UGT1A6, Upb1, Uqcc2, Uqcrc2, Uqcrh, Usp33, Vdac3, Vegfa, Vim, Vps29, Washc3, Wfdc2, Yipf1, Zc3h15-ps3, Zfand6, Zfp36l1

Down-regulated or lower (276):
Txndc15, Sumo3, Adhfe1, Acads, Sdhb, Fmo3, Ccs, Rarres2, Mat2b, Psme2, Otc, Fetub, Acox1, Dpys, Mrfap1, Gls2, Cp, Stac3, Ppdpf, Fcna, Ccdc47, Adtrp, Ahcy, Clu, Rida,
Nrep, Map2k5, Mgat3, Gnmt, Swi5, Stmp1, Prkd3, Nme3, Apoe, Atp5mc1, Creg1, C4bpa, Fah, Pigr, Mrpl14, Stard10, Cd302, Tmbim6, Ethe1, Mgst1, Fh, Cpn1, Adra2b, Apoa5, Cela1,
Baat, Cyp2a2, Tmt1a, Apoa2, Cbs, Dnase1l3, Copz1, Cdo1, Cldn3, Ppp1r3c, Copb2, Fabp7, Hibadh, Dhrs1, Acadm, Pdia4, Srsf5, Hrg, Selenbp1, Akr7a3, Snw1, Nlrp6, Adh1c, Asic3, Wdr83os,
RGD1565889, SULT1C1, Msrb1, Sult1e1, Maob, Nit1, Ivd, Kdelr1, P4hb, Smim14, Pdia3, Khk, Gbe1, Ndufv2, Cops9, Eef2, Wbp2, Shmt2, Serping1, Gabarap, G6pc1, Akr1a1, Bckdhb, Ang, Insig2,
Ugp2, Vtn, Cyp3a18, Ndufb7, Pxmp2, Cideb, Rnf10, Mpnd, Dhtkd1, Ldhd, Tram1, Gars1, G0s2, Apcs, Fam98a, Timm13, Lrpprc, Srrm2, Fth1, Abat, Masp2, Gamt, Echs1, Icam1, Sccpdh,
Lamp2, Psmg1, Pmvk, Cuta, Ndufa3, Hao2, Rcl1, Cyp3a23-3a1, Pah, Serp1, Grhpr, Dgat2, Slco2b1, Aox1, Cpb2, Plg, Uso1, Pttg1ip, Hsd17b6, Suclg1, Cfi, Gstm1, Enpp2, Fgb, Acaa1b,
Fbxo9, Pccb, C3, Hsd3b7, Nrbp2, Prelid1, Mst1, Hoga1, Pxmp4, Ces1c, Gpat4, Abcb11, Dmgdh, Amacr, Abcc6, Fmo1, Acox2, Ces1e, Tat, Cpq, Serpina3m, Abhd14b, Ei24, Pklr, Ip6k1,
Micos10, Sod1, Gc, Hspa5, Etfb, Tmem205, Arg1, Smpd1, Dcaf4, Atp5mc2, Fbp1, Acsl1, Larp4b, Sds, Ctdsp1, Slc66a2, Nt5e, Trim28, Tmem176a, Lman1, Eci3, Furin, Dcxr, Sdf2l1, Pabir1,
Cavin3, Serpina3n, Cyp2c11, Rdh16, Adipor2, Ldha, Dnajc3, Ephx1, Gnpnat1, Cycs, Tmem150a, Cyp4f6, Tst, Prph, Crot, Slc22a7, Mpp1, Nit2, C13h1orf115, Osgin1, Coa5, Retsat, Pck1, Pbld1, Mat1a,
Rmnd5a, Cxxc5, Lcat, Ndufb10, Atp5f1a, Psmd4, Ak3, Mif, Hal, Gckr, Macrod1, Azgp1, Itih3, Scp2, Nptxr, Pgrmc1, Proc, Bcas2, Raly, Sigmar1, Urah, Dhrs3, Tpt1, Isca2, Rcbtb2,
Cth, Taldo1, Kynu, Ugt2b15, Ndufs7, Slc7a9, Stat2, Mrps5, Csad, Serpind1, Slc37a4, Slc25a25, Wbp1l, Gjb1, Plpp3, Pgk1, Tacr1, Slc25a3, Pon1, Ftcd, Psmd3, Rpl6, Csrp1, Slc27a2, Rhot1,
HSD3B
